Organism: Homo sapiens
Source: Harmonizome dataset Tahoe Therapeutics Tahoe 100M Perturbation Atlas
Set type: drug perturbation
Association: gene-drug perturbation associations by differential expression of gene following drug perturbation
Measurement: gene expression by RNA-seq

Increased expression (100):
VMP1, NDRG1, FBXL20, VEGFA, NCOA3, ARIH1, LUC7L3, ITCH, P4HB, ZFP36L1, ESYT2, TSC22D2, KDM2A, GRB10, INTS6, P4HA1, ZNF292, UNC13B, FAM168A, CSNK1A1, PIP4K2B, KMT2E, IGFBP5, HSP90AB1, FXR1,
GPRC5A, HUWE1, SMG1, RAB7A, FTH1, CNOT1, RPS3, BRD4, RPL37A, PDLIM5, TPD52, APLP2, PCBP2, RTN3, BNIP3L, RAB6A, VIPR2, USO1, ANKRD12, ZSWIM6, MMP24OS, POTEF, CEMIP, YAP1, HELZ,
PKM, ATP1A4, CTNNA1, LIMCH1, TPM3, UBE2H, UBA6, RUNX1, MCL1, CCNL1, GIGYF2, SRRM2, FGD4, NFAT5, RCOR1, PABPC1, AHCTF1, GBE1, HNRNPC, UGCG, PPP2R5E, LARP1B, PRRC2C, DENND5A, CMIP,
HIVEP2, SCFD1, LCOR, SLC22A23, AFF1, TAB3, PLEKHG4B, GATAD2B, KRT86, PHC3, TRA2A, DGKD, AKAP9, ANKRD17, HSPA9, PCGF2, WASF2, SETD5, SBF2, LDHA, EGLN3, TOB1, SPAG9, SEC16A, KMT2C

Decreased expression (100):
ACACA, CATSPERB, ZMYND8, YWHAB, ASPH, SCD, THSD4, TRPS1, RARRES1, OSMR, CDK12, CCND1, ABCC3, INPP4B, IL1RAPL2, RPL19, TMSB4X, AHNAK, PBX1, MT2A, RIMS2, S100A9, S100A8, DNAH14, DDX5,
EXT1, MYL12A, TC2N, TCN1, ATP1B1, TPT1, TANC2, HSPA5, NAALADL2, ARFGEF2, ZNF217, TMSB10, TTC6, BCAS1, PARP14, PGK1, ZNFX1, RNF19A, BZW1, SLC38A1, PLSCR1, ITGA2, NCOA7, TENM2, NAMPT,
GDPD1, SYNE2, ST3GAL1, PTPRK, SERPINB4, SEMA3C, SYTL2, ARID5B, FOXP1, WARS1, MYO1D, SERPINB3, NRG3, ACSS2, TNS3, TMC5, GSK3B, SMIM14, CD164, DTNA, RPL35A, CALM1, GNAS, GLCCI1, CEP250,
IFIT2, DPYD, ANKLE2, LOC112694756, KRT7, RAD21, ACSL3, RESF1, S100A6, LGALS12, IFIH1, NT5C2, STAT1, TENM4, AUTS2, ARHGAP29, ZFAND6, PSMD3, YWHAZ, DSG2, FDPS, CDH15, TNNC1, CALM2, CD55

Gene set: Lipoic acid_BT-474
Lipoic acid perturbation in BT-474 cell line (Tahoe Therapeutics)
